Organism: Homo sapiens
Source: Harmonizome dataset Carcinogenome Chemical Perturbation Carcinogenicity Signatures
Set type: small molecule perturbation
Association: gene-small molecule perturbation associations by differential expression of gene following small molecule perturbation
Measurement: gene expression by L1000 assay

Increased expression (258):
PPARG ABCC5 MAP7 CIAO3 P4HTM ETS1 SHB TRIM13 DENND2D TIAM1 JADE2 HPRT1 HERC6 CAPN1 PPP1R13B IDE VGLL4 LOXL1 SLC35A3 DDX10 DCUN1D4 PTGS2 CCNF PRDM5 DAO
TERT KIT PSORS1C2 STK10 ASCL3 TGFB3 USP29 CLDN4 BCL2L14 NR1H2 NPY4R2 PMM2 OR10H3 MKNK1 IL22 CDK19 B3GALT5 INPP4B NCKIPSD CLEC1A ADAM29 OR10J1 MAST2 SQOR CBR3
GCGR TGFBR2 OR1G1 FBXO34 PMFBP1 UBQLN2 MROH7 SLC10A1 POLG2 TIMM17B FSCN3 HTR3B SLC7A2 CXCL2 SPAM1 GNAT3 NPVF MS4A5 CYLC2 TAAR5 PFKFB1 OR1E1 NPBWR2 ILK SMCP
PLSCR2 UNC5C RFPL3 NMBR MMP2 TMC7 ZBTB18 CHRM2 CDON SLC22A13 CFHR5 FSHR ZNF589 OVOL1 DAGLA THRB MAGIX SPATA31A3 TULP2 HCRTR1 EFR3B CBR1 XCR1 GCNT4 GPLD1
GABRQ HTR1B ZPBP SYNGR4 FBP1 CASP10 NSUN7 SYK SGPP2 ADAM30 OR2F2 PDHA2 GFOD1 TSSK2 AKAP1 OR2H1 TAS2R3 HOXB8 CYSLTR1 OR12D3 ODAD2 SFTPB DDX4 GPR173 OR5I1
SP4 CCDC7 OR10H2 SYT13 DIAPH3 PDZD7 IFNA7 RDH16 UBQLN3 STAP2 GPR3 PRODH2 AANAT MEN1 CTAGE1 MLNR ACR ODF1 FETUB C5 OR1D2 SCN10A FAM135A SHCBP1L CNGA1
TSBP1 OVOL3 GTF3C5 ACRV1 CIBAR1 CHN1 GRPR ZNF507 COQ8A ZNF154 OR7A10 MYH4 ADAM21 GALR3 SEMA7A SSTR4 MAP3K3 EPB41 ABHD18 TAS2R13 PDE7B UPK1A PITPNM3 GNAT2 RRH
GPR132 RFX3 BTC CRHR2 IFNW1 FRAS1 FSTL4 ALDOC OR1A2 PRAMEF10 ZFY PSORS1C1 IFNA10 BTG4 CYP2B6 ZXDB TMOD3 BSPRY CASS4 POPDC2 ACTL7A AVPR1A SLC25A30 KRT37 IFNA21
CYP4A11 ASCL2 CUEDC1 CCR6 CAPN11 CACNG4 SLC2A4 RARG GIMAP5 PRRG3 IMPG1 ZNF81 OR2J3 BTNL2 S1PR2 PGAP4 COL4A4 OXCT2 STON1-GTF2A1L RCVRN ALOXE3 KLF3 ACSBG2 A4GNT SLC6A5
UPK3A ELF5 AFM SLC9A3 IFNA5 GRAPL TAS2R16 CLEC4E TMLHE KCNK13 PLA2G4B RAB21 CAMK2B ATP8B3 IL2 OPN1SW PAPOLB INHBC USP53 MINDY1 SLC2A1 OCLN SPICE1 SELE MYBL1
KCNA10 CDC50B GLRA2 GRIK3 CHRM5 USP5 OR3A1 FOXN1

Decreased expression (64):
LDHD PCNA GRWD1 CNDP2 TSEN2 YTHDF1 NISCH TARBP1 SUPV3L1 ADI1 ZNF586 MAPK13 MRPS2 COG2 CLTB OXA1L PARP2 NOP56 ITFG1 DPH2 SLC2A6 FASTKD5 HMGCS1 SLC35F2 FGFR4
TSPAN4 PROS1 TBC1D31 SLC1A4 ZMIZ1 TCTN1 HMG20B EIF5 CIAPIN1 CHMP6 RGS2 SMNDC1 PSMC6 FOS HAT1 AACS TLCD3A DHRS7 CDKN2A ARFGAP1 ETFB DOHH AGL WDR91 KLHL21
CDK5RAP1 TFB2M WDR7 SRPRB QRICH1 CRELD2 CBX6 ISOC1 SMARCD3 WRN POLR3F MCUR1 WDR12 RNF44

Gene set: CRCGN014_HEPG2_3H:N02
diisononyl phthalate 40.0 um perturbation at 3 h in HEPG2 (Carcinogenome)
